BRD-K37865504_-666_HEPG2_6.0_h_10.0_um
Homo sapiens, Harmonizome dataset LINCS L1000 CMAP Signatures of Differentially Expressed Genes for Small Molecules

Set type: small molecule perturbation
Association: gene-small molecule associations by differential expression of gene following small molecule perturbation
Measurement: gene expression by L1000 assay

Increased expression (56):
1060P11.3 ACTN1 ALCAM ANXA3 AREG ATF3 BAG3 CALD1 CD24 CD52 CD59 CD9 CHIC2 CHMP4A CKS2 CSRP1 DNAJB1 DNAJC12 DSP DUSP1 F2RL1 GADD45B GARS1 GEM GRB10
HMGCS1 HSPA1A HSPA6 INHBA JAG1 KLF6 KRT7 LPIN1 LRRFIP1 MAFF MAP7 MICAL2 MSMO1 PALLD PAWR PRDX1 RHOB S100A2 S100P SERPINE1 SIK1 SMS SOX4 SPINK2 SQSTM1
TCEAL9 THBS1 TM4SF1 TPM4 TUBA1A TXNRD1

Decreased expression (38):
- SERPINF1 (serpin family F member 1)
- HBB (hemoglobin subunit beta)
- RNH1 (ribonuclease/angiogenin inhibitor 1)
- IFITM1 (interferon induced transmembrane protein 1)
- ST6GAL1 (ST6 beta-galactoside alpha-2,6-sialyltransferase 1)
- HOXA5 (homeobox A5)
- TFRC (transferrin receptor)
- PIK3R1 (phosphoinositide-3-kinase regulatory subunit 1)
- POSTN (periostin)
- IGFBP2 (insulin like growth factor binding protein 2)
- ARHGDIA (Rho GDP dissociation inhibitor alpha)
- CA2 (carbonic anhydrase 2)
- SHC1 (SHC adaptor protein 1)
- PDE4B (phosphodiesterase 4B)
- LPAR6 (lysophosphatidic acid receptor 6)
- MDFIC (MyoD family inhibitor domain containing)
- COL15A1 (collagen type XV alpha 1 chain)
- SELENBP1 (selenium binding protein 1)
- WNT5A (Wnt family member 5A)
- CEBPA (CCAAT enhancer binding protein alpha)
- AGT (angiotensinogen)
- ENPP2 (ectonucleotide pyrophosphatase/phosphodiesterase 2)
- TRIL (TLR4 interactor with leucine rich repeats)
- PRAME (PRAME nuclear receptor transcriptional regulator)
- ELANE (elastase, neutrophil expressed)
- TBC1D31 (TBC1 domain family member 31)
- COPA (coat protein complex I subunit alpha)
- APOE (apolipoprotein E)
- CTSH (cathepsin H)
- PTGDS (prostaglandin D2 synthase)
- MT1E (metallothionein 1E)
- BCL11A (BCL11 transcription factor A)
- TNFSF10 (TNF superfamily member 10)
- COL3A1 (collagen type III alpha 1 chain)
- ROBO1 (roundabout guidance receptor 1)
- RNASET2 (ribonuclease T2)
- COG2 (component of oligomeric golgi complex 2)
- SPON1 (spondin 1)
